# NOL11

Organism: Homo sapiens
Source: CM4AI KOLF21J CRISPRi Gene Perturbation Atlas, Harmonizome

Up-regulated genes (1000):
ARHGAP6, RAP1GAP, HELB, SLC22A13, IGFL4, APBA1, HSPB7, GRM6, CDKN2B, EPHA5, S1PR4, SRSF8, SLC25A35, OR56A1, ROS1, OR8I2, BDKRB2, FGF3, TMEM196, TICAM1, KDM6B, PSG6, MFAP4, DYTN, KLF4,
C1QTNF1, CDRT15, LTC4S, IQCC, UGT2A3, DEFB129, IL27, NUDT22, SETSIP, CYP4F2, DEUP1, OR10Z1, ERAP2, CXorf65, ZNHIT2, IL18BP, KLF9, BDH1, GPRC5C, CT47B1, TMPRSS7, CAPN14, CCDC17, PLD4, PTGER1,
ISL1, SLC22A2, ERVFRD-1, DISP2, RHOJ, SH2D2A, CCDC166, SPATA31A7, DAO, KANK3, STX1B, OTX1, GRAMD1C, FAM90A10, SRMS, OR51C1, TLR1, HCAR3, FBP1, SSU72L4, MCHR1, H2BC1, CLEC3B, ETDC, XAGE3,
ABRA, PAPPA, CATSPERH, KRT37, EBF2, HMX2, SLFN11, SLC5A9, EVA1A, SERPINC1, ZBTB16, TACR2, GOLGA8K, PCDHA13, SLC12A1, MST1R, TPRX1, SHISAL2A, FAM3A, OR52K2, OR5BS1, CHRND, CAGE1, LRFN2, PCDHA2,
PADI3, TRIM4, ADRA1D, SAMD5, BPIFB3, TMEM139, SLITRK2, EPCIP, DEFB104B, LRIT2, ZNF777, IL19, KLK9, AKAP5, TP53TG5, TMEM268, NANOS2, ECEL1, SPATA31G1, OR56A3, SPATA32, KLHDC1, FCER1G, LIM2, TCAF2,
CCDC188, GJA8, CAPN6, OR6B3, C6orf118, SMCR8, MOCS3, SULT2B1, SAXO6, TNFRSF17, SRXN1, IRGM, DIPK2B, CRYM, SLAMF7, SMYD2, CCR9, IHH, MTSS2, CD5L, POTEC, OR13C4, OSGIN1, MTUS1, FAM186B,
PRRG3, UBQLN3, HTR4, HTR2B, EYA1, NR0B1, DPT, ANKRD60, CCKBR, C10orf90, GAL3ST4, CRTAM, LRRC66, USP29, OR10A3, CYP7A1, SIGLEC14, CPXM1, SLC34A2, OR1L6, MTRF1, KRTAP10-10, UBA7, ASIP, CFAP299,
GPR37, SPINK13, PDE1C, ZNF174, SLC44A4, TMSB15C, FBXO43, FCRL2, CENPVL1, CTXND2, LRATD1, SYT11, IFNL4, AK9, OR6C2, HLA-DQA1, RSPH6A, A1CF, HRG, FAM236D, ZNF780A, RAB26, DUSP9, SLC7A10, SERPINB3,
HPS1, GCM2, SLC17A7, CABS1, ADGRD2, XAGE1B, OR5B2, BORCS7, CCL13, PPDPFL, ALS2CL, TMEM72, ARHGAP15, DYNLRB2, SELL, OBP2A, SERPINA1, GOLGA8J, PROP1, OR10R2, TMEM121, GPR21, TAC4, TEX52, SOFU1,
FCRL1, POTEJ, C1orf53, ZNF776, CTRL, NLRP6, ACKR3, FBXO47, C11orf86, CSN3, SERPINA6, SLC17A8, POM121L2, VN1R5, SPRR1A, PDGFC, CST9, ASB17, TBC1D24, SLC17A1, LOC112267897, DMRT2, HOXB2, C8orf74, KRTAP9-3,
SERPINB4, TSSK3, ZSCAN22, UBXN10, SCN2B, SPOCK2, MS4A6A, UBXN8, ITPRID1, MYH8, YPEL4, ZBED6, TAP1, PRSS27, KLHL14, GPR87, SLC41A1, FEZF2, SPANXD, RBBP8NL, HAO1, SUSD4, DENND2D, SPANXA1, MYL4,
BATF3, RTP1, ENDOD1, SRGN, FNDC8, PHOSPHO2, PRSS57, SGMS2, DUXB, TFEC, JHY, CNTD1, MC3R, MB, PAQR6, ZNF239, SAMD9, EFCAB5, LRRC38, SPATC1, ZNF658, STAP1, C9, SLC5A4, ZNF333,
LIPT2, CPE, CASP10, ARHGDIB, KRT40, NBPF8, SIGLEC8, SYNDIG1L, CFHR4, CLDN19, OR4C46, RASSF9, OR2A1, UPK1B, PLEK2, CFAP91, THEM5, MYO7A, OR8G3, RAPGEF4, GHRHR, PAN2, ZNF296, PLCXD2, CCM2L,
SLC5A11, RGPD5, AKAP4, TNFRSF13C, LPO, PCYT1B, ISM2, OR10G6, ATOH8, GSG1L, DUOX1, ZNF234, LOC647264, TPTE, ABLIM3, FABP1, EBLN1, LRRC69, ZNF324, LIN37, NUPR1, GP1BB, C1orf50, IRF4, CENPVL2,
FAM217A, SLC12A5, AGAP2, SFTPA1, DEFB125, STAM2, NANOS3, C10orf67, OXT, CLEC4G, PAX7, TRPC6, SERPINB11, ENPP7, SMIM47, PTCH2, ACAN, XKRX, ABHD16B, SLC17A4, NCR3LG1, PPP1R36, MXD3, CCDC191, OR10Q1,
CHST1, IGFALS, ERAP1, LYSMD2, FCN2, COXFA4L2, ITIH4, GALP, ABCG5, ADH6, SEMA6C, TXK, EMILIN3, HOXB9, KRT4, DRC11L, TMA7B, TSLP, LILRA4, KRT9, PWWP4, OR2AG1, MAGEE2, OR10J1, SMPX,
CDC42BPG, ROGDI, ACY3, INKA1, KRTAP12-3, KRTAP10-12, RCE1, CBX8, PSMA8, FBXL16, OOSP4A, WNT7B, HSPB6, TOB1, PPP1R3C, PANO1, CHRNB3, GAGE12B, HMX1, FOXL1, PHOSPHO1, WFDC12, DNAAF1, TMIGD2, TLX1,
ARR3, CCNB3, ARMCX6, MPL, PLPPR4, CSH2, CHI3L1, DDI2, RGSL1, C1QTNF7, KTI12, ST3GAL5, SERPINB8, KLK7, YIPF7, CD44, RRP8, TMEM144, OR10H1, A3GALT2, TMEM154, DGCR6, COL9A1, SKOR2, HSD3B7,
ZNF132, TRARG1, HRC, USP30, HRCT1, CMTM2, SNTN, PRSS58, C1QL4, LOC102723564, CCDC54, SLC13A4, PROKR2, PTGR3, LCN15, MTSS1, SEPTIN4, IL7R, POTEM, C19orf81, ANKRD62, LENEP, PTGDR, C4BPA, VWA3A,
CORT, SERPINA5, NHLRC1, NUTM2F, GLB1L2, ZCCHC13, PDYN, TCHH, SPDYE10, JMJD8, LRRTM3, CDC20B, CCK, APOL4, OSBPL7, HNRNPCL3, MYO1A, SPNS3, DHH, IL31, BPIFA1, RNF133, SLC41A2, TRPV2, PRAMEF25,
SLCO1C1, ABCC2, UGT2B28, SYT7, GOLGA8M, FAM13C, OR2Y1, IFNW1, DUSP13B, KRTAP12-2, SEC14L5, NOS1, RNASE1, KREMEN1, CEMP1, TEF, HEATR9, NECAB1, CHRNA6, TRMT10A, IL21, VN1R1, ACTL7A, OR4N2, KLF17,
UCN, SNORC, SENP8, UGT1A6, SVOPL, ZSCAN18, OR6N1, ZBED8, CATSPERD, RAI2, SECTM1, GCK, INSC, OCM, LRRN4, POTEB3, ODAD4, MPO, CIDEB, CSRP3, TRIM54, SIRPB1, TM4SF5, MAPK8IP1, NPIPA6,
HORMAD2, TUB, OR4K14, IGSF22, CNBD1, ARFRP1, ANKRD42, PCDHAC2, ESYT3, F11, KRT12, CTSZ, KRT77, POTEE, OR14A16, TRPV6, OR2W3, SCRG1, NR1I3, TRIM34, TTC29, LY6G5B, ERICH3, TSPAN1, TMEM179,
KCNC2, MBNL3, AKR7L, INHBE, XAGE5, BHLHA15, BEST3, FFAR4, CILP, KCNJ10, SLCO2A1, PSG9, GIMD1, ZNF418, GTF2IRD2B, MZB1, KRTAP19-3, LACTB, PAPLN, POU2AF2, OTOGL, FTMT, C2orf15, BARHL2, KRTAP4-7,
DHRS11, DIPK1C, CRYGB, KRTAP19-5, C8orf90, PCDH10, CTAGE6, TGM6, GM2A, DYNAP, SPDYE1, LRRC17, FAM163A, GNLY, RGS19, TMEM119, GOLGA8G, C5orf46, NCMAP, S1PR5, TLR5, SGPP2, TRIM9, BTNL8, CAMSAP3,
IQCF2, ADGRD1, SPATA31A5, CRB2, ACADL, ZNF571, SIX5, GNAT1, SVOP, ETV2, TAF11L9, MS4A4A, IFNA13, RNASE13, CCDC73, MORN2, CELA3A, ZMYND12, LAIR1, CYP19A1, TCF15, SLC6A17, CDC42EP1, ABHD11, PNMA6A,
RASGRP3, OR14I1, TUSC1, C4orf54, G0S2, LRRC31, CBY3, PGK2, ADIRF, NEUROG3, IL12RB1, FUT3, UTS2, DYNLT3, SLC35G5, EGFL8, CNTN6, CPT1A, MYBPH, RASSF5, LTB4R2, CYBB, ZBTB18, CLEC4C, SDCBP2,
P2RX1, CLK1, IDUA, SPDYE15, NLRP5, CCL16, CIMIP6, NAGPA, PRR32, OR13C5, OR7D2, PDIA2, CCL28, PCP4L1, SLFN14, HNRNPCL1, FMO2, EPN3, KRT72, FSHB, FAM90A7, NEUROG1, DNAAF19, METTL21C, GSTM3,
BMP5, GPRASP2, ATF6B, SPEM1, SOX30, MAGEA1, TPD52L3, ENTPD7, MEFV, USP17L4, PCDHB11, TOM1L2, ZFPM1, FAM228A, LY6S, GRIN2C, KCNN4, LCE5A, NKD1, KCNA5, NECTIN4, TYROBP, LCE1B, SLC26A9, GAPT,
HABP2, SH3RF3, MORN1, CIBAR2, C6orf47, TCP11X2, CCR6, PDC, VAMP5, POU5F2, RTN4R, EFCAB10, KRT38, EMID1, ESPL1, BPI, TCL1B, KRT28, CCDC74A, CLBA1, CELA2B, CDAN1, ARMH2, ODF1, C5AR2,
CHRNA9, VSTM2A, GNMT, MMAA, TLR10, MBD3L3, MYO3B, RHOXF2, OR5AU1, LECT2, TLR6, MMP10, SIGLEC15, TTLL6, KCNJ6, ANKS4B, TNNC1, RXFP1, GIMAP6, OR1A2, FAM90A22, AMER2, IQCF3, WNT9B, CIDEA,
OR6T1, TTC22, WDR72, TM4SF20, LSMEM1, ALOX5AP, TPTE2, SYNM, ADSS1, CT83, SLC27A6, FPGT, ARTN, BARX1, PON3, CST9L, MILR1, GOLGA7B, TSSK1B, OR51F1, AJAP1, CXCR2, PIM3, ISG20, RTL1,
RPH3AL, ZBTB32, KCTD4, SMIM41, TNN, ELOVL2, MAGIX, CRYGA, EFNA3, TNFSF13, LHX2, SLC25A48, CDKL4, FGL2, ROPN1L, CARD9, PRDM7, CCL24, LMX1A, SIRPD, WHR1, NECAB2, NPIPA7, NAA80, NGB,
FOXD4L5, TMEM243, LIMS3, DEFB128, ZEB1, STEAP4, DCAF12L2, KCNK15, LOC124903185, OR4M1, NPIPB8, HYAL1, PCDHB8, PPP2R5B, ZNF837, RXRG, RFX6, PCDHGB4, PHACTR3, PLCB3, CCR5, GALNS, SELPLG, C3orf85, ZNF417,
FNDC9, METTL27, NEUROG2, PRSS33, WFDC1, PCDHB13, SLC6A20, SMN1, CASP8, CAPSL, OOSP3, PLB1, PHEX, MAFA, APLNR, EIF2B2, GAGE12H, SLC32A1, CPA5, OR2G3, OR51F2, LAYN, BNIPL, LEPR, MUCL3,
DUX4, BLOC1S3, GOLGA6L4, PRTN3, FGA, PROM2, GOLGA8A, CACNA2D4, SMIM5, OCM2, TMEM217B, TMEM247, SLC33A2, PLIN4, PBXIP1, ZNF227, NOS3, H4C9, CIMAP1A, ZP2, SARM1, ATP2B3, SPP2, SP5, MFAP5,
ANGPTL8, KBTBD8, EPAS1, STING1, RGPD8, SFN, ZNF256, CLEC10A, GNAT3, GSTA1, IPO13, KIF4B, CSN2, BCL2A1, MAF, PRMT2IP, H3C3, LRRC55, EDDM3A, GTF2A1L, CDK5, C14orf132, BRDT, ICA1L, PCDHGA4,
PIK3R6, COMP, DMGDH, GGT6, ZNF491, KRTAP9-7, SFT2D3, HAVCR1, OR2W1, OR6C74, ZC3H12D, TAS2R50, OR52E6, PATE3, ZNF446, ADAMTS13, RAET1G, CT47C1, FBXO15, GOLGA8T, VSX2, FBXO4, OR1E2, PRRT4, OR2V2,
SMARCD3, ANKRD13D, HMGCLL1, ATP6V0D2, SPATA46, ANKRD34C, TMC2, VENTX, CXCL13, SMIM40, CD80, RIBC2, ATP8B4, SOST, CST4, B4GAT1, MAGEA2, GLIPR1, GABPB2, ESM1, CIMAP1C, LIPJ, NR4A3, MAS1L, PDK4,
YOD1, E2F2, IL5, ZNF844, SLC47A2, CXorf49C, CCDC83, FOXR1, PACRG, LOC128125822, HUS1B, KRT27, USP17L7, PRAP1, ENPP3, CDH17, PRMT9, LOC128125816, SETD7, KLLN, KCNJ8, AKNAD1, C12orf71, VCX3A, C1orf141
